# metformin-1816

Organism: Homo sapiens
Source: Enrichr library Old CMAP
Set type: genes differentially expressed after treatment with a drug or compound
Resource: http://www.broadinstitute.org/cmap/

Up-regulated or higher (100):
- NR2C1 (nuclear receptor subfamily 2 group C member 1)
- EML3 (EMAP like 3)
- ETV1 (ETS variant transcription factor 1)
- BLVRA (biliverdin reductase A)
- NUBPL (NUBP iron-sulfur cluster assembly factor, mitochondrial)
- ABCC3 (ATP binding cassette subfamily C member 3)
- APBB3 (amyloid beta precursor protein binding family B member 3)
- BAX (BCL2 associated X, apoptosis regulator)
- ABCB9 (ATP binding cassette subfamily B member 9)
- TMEM254 (transmembrane protein 254)
- KLHL25 (kelch like family member 25)
- ING4 (inhibitor of growth family member 4)
- AKR1B10 (aldo-keto reductase family 1 member B10)
- CASP8 (caspase 8)
- KIDINS220 (kinase D interacting substrate 220)
- MYL12A (myosin light chain 12A)
- ZNF671 (zinc finger protein 671)
- KLF3 (KLF transcription factor 3)
- PSD3 (pleckstrin and Sec7 domain containing 3)
- ZNF107 (zinc finger protein 107)
- CXCR4 (C-X-C motif chemokine receptor 4)
- SLC39A7 (solute carrier family 39 member 7)
- TNFRSF25 (TNF receptor superfamily member 25)
- PHF21A (PHD finger protein 21A)
- PLEKHO1 (pleckstrin homology domain containing O1)
- PPCS (phosphopantothenoylcysteine synthetase)
- MTAP (methylthioadenosine phosphorylase)
- NT5M (5',3'-nucleotidase, mitochondrial)
- TRIM44 (TRIM family member 44)
- CYP2E1 (cytochrome P450 family 2 subfamily E member 1)
- APOE (apolipoprotein E)
- ZNF592 (zinc finger protein 592)
- MMP13 (matrix metallopeptidase 13)
- LTBP4 (latent transforming growth factor beta binding protein 4)
- AK2 (adenylate kinase 2)
- ARG2 (arginase 2)
- TTC38 (tetratricopeptide repeat domain 38)
- TNKS2 (tankyrase 2)
- KLK10 (kallikrein related peptidase 10)
- SLC48A1 (solute carrier family 48 member 1)
- AP1S1 (adaptor related protein complex 1 subunit sigma 1)
- AP1G2 (adaptor related protein complex 1 subunit gamma 2)
- EVPL (envoplakin)
- GPD2 (glycerol-3-phosphate dehydrogenase 2)
- MYL4 (myosin light chain 4)
- HNMT (histamine N-methyltransferase)
- PRR15L (proline rich 15 like)
- MATR3 (matrin 3)
- HIRA (histone cell cycle regulator)
- EYA4 (EYA transcriptional coactivator and phosphatase 4)
- JCAD (junctional cadherin 5 associated)
- CCNJL (cyclin J like)
- GUSBP3 (GUSB pseudogene 3)
- BRD4 (bromodomain containing 4)
- ARHGAP10 (Rho GTPase activating protein 10)
- ARNT (aryl hydrocarbon receptor nuclear translocator)
- PFDN6 (prefoldin subunit 6)
- PPP3R1 (protein phosphatase 3 regulatory subunit B, alpha)
- CCL20 (C-C motif chemokine ligand 20)
- TCAF1 (TRPM8 channel associated factor 1)
- PIP5K1A (phosphatidylinositol-4-phosphate 5-kinase type 1 alpha)
- PDLIM7 (PDZ and LIM domain 7)
- IFITM1 (interferon induced transmembrane protein 1)
- UBAP1 (ubiquitin associated protein 1)
- DDX11 (DEAD/H-box helicase 11)
- AK1 (adenylate kinase 1)
- PASK (PAS domain containing serine/threonine kinase)
- LOC100129250
- GOSR2 (golgi SNAP receptor complex member 2)
- NPAS2 (neuronal PAS domain protein 2)
- MID2 (midline 2)
- RTL10 (retrotransposon Gag like 10)
- MLL4
- ZNF358 (zinc finger protein 358)
- IFI6 (interferon alpha inducible protein 6)
- ITSN1 (intersectin 1)
- PRR7 (proline rich 7, synaptic)
- MINDY3 (MINDY lysine 48 deubiquitinase 3)
- SULT1A2 (sulfotransferase family 1A member 2)
- LMNB1 (lamin B1)
- UBOX5 (U-box domain containing 5)
- PDCD4 (programmed cell death 4)
- METTL3 (methyltransferase 3, N6-adenosine-methyltransferase complex catalytic subunit)
- OAS1 (2'-5'-oligoadenylate synthetase 1)
- DNMT3A (DNA methyltransferase 3 alpha)
- IFI27 (interferon alpha inducible protein 27)
- EMSY (EMSY transcriptional repressor, BRCA2 interacting)
- ARK2N (arkadia (RNF111) N-terminal like PKA signaling regulator 2N)
- PRF1 (perforin 1)
- IFI44L (interferon induced protein 44 like)
- SRRM2 (serine/arginine repetitive matrix 2)
- NUS1P3 (NUS1 pseudogene 3)
- GK (glycerol kinase)
- PTP4A3 (protein tyrosine phosphatase 4A3)
- ZNF654 (zinc finger protein 654)
- AGRN (agrin)
- SLC35A2 (solute carrier family 35 member A2)
- DAZAP2 (DAZ associated protein 2)
- LPIN2 (lipin 2)
- PRKCH (protein kinase C eta)

Down-regulated or lower (100):
ABT1, ACAD10, ADAMTS3, AGPAT3, AKR1B1, AP1AR, APBB1, ASTE1, BANK1, CARD8, CDKN1A, CEP97, CLEC16A, CMKLR2, CNIH3, CPEB1, CRYBG1, CST4, DHRS9, DLL3, DOCK1, EDN1, EMD, EN2, FA2H,
FADS2, FAIM, FBXL7, FKBP10, FLJ22184, FLJ34077, GIT1, GPRASP3, HDAC5, IRF1, KBTBD4, KCNMB3, KDM4D, KIAA0753, KLHL3, KLHL36, LDAF1, LOC100170939, LOC729799, LOC730101, LRRC61, MAP3K20, MAST3, MED9, MEIS1,
MGAT4A, NCS1, NINJ1, NR1D2, NRTN, NUBP2, ODF2, OLFML2A, PAFAH1B2, PAQR4, PCOLCE, PGGT1B, PHKG2, PLD3, PLEKHB1, PLEKHF1, PTPN14, PTTG3P, ROBO3, RUSC2, SLC1A3, SLC25A22, SLC35C1, SLC37A1, SLC38A12,
SMPDL3B, SOX12, SPSB1, ST3GAL5, SUGCT, TBC1D12, TCN1, TCTN1, THBS3, TKFC, TMA16, TMOD3, TOM1, TRAPPC14, TSC22D4, TUBB2B, UBTD1, WNT7A, ZHX2, ZNF273, ZNF571, ZNF629, ZNF668, ZNF747, ZNF8
